# 4-Methylpyrazole-155 mg/kg in Saline-Rat-Liver-5d

Organism: Rattus norvegicus
Source: Enrichr library DrugMatrix
Set type: genes differentially expressed in rat or human cells and tissues after a compound
Resource: https://ntp.niehs.nih.gov/drugmatrix/

Up-regulated or higher (318):
Apoa5, Uqcc2, Gnmt, Csnk1d, Coq5, Rps6, Itih4, Mgat4b, Slc22a1, Msmo1, Bola1, Lamp1, Map2k5, Ccdc126, Mat1a, Fabp1, Macrod1, Mrpl16, Erlin1, Atp5mc3, Asgr1, Diaph1, Rpl21, Rpl35a, Pmpca,
Fam162a, Cxcl12, Tmem214, Cd74, Hacl1, Atp2b1, Abat, Mtss1, Mrpl30, Clec4f, Pcolce, Msrb1, Rab11a, Timm13, Ltap1, Plekhf1, Net1, Sparc, Rnf128, Rps15, Qsox1, Apoe, Gadd45a, Gchfr, Vtn,
Ndufs6, Wfdc2, Tyrobp, Sdc2, Mrpl32, Klf9, Ccl6, Nfib, Decr1, Ctla2a, Gadd45gip1, Os9, Dus1l, Cp, Rpsa, Psma6, Tgoln2, Timm10b, Rbis, Acads, Clu, Abcb11, Fcna, Nr1h3, C1qb,
Atp5f1c, Mrpl28, Acadl, Rps17, Mterf4, Pccb, Cdc50a, Ttc1, UGT1A6, Atp5f1a, Etf1, Chka, Rbm8a, Irf2bpl, As3mt, Use1, Ccs, Sertad1, Ephx2, Nudt4, Memo1, Dnpep, RGD1564906, Mrpl9, Tst,
Agt, Ubl3, Glod5, Mpp1, Fgf9, Zc3h15-ps3, Ndufb5, Mrps33, Rsrc2, Trappc6a, Ctsl, Cmbl, Plbd2, Serpina3n, Bckdhb, Jmjd1c, Comt, Fcgrt, Fetub, Pfkfb1, Rps8, Gda, RGD1565157, Rps20, Rab17,
Hexa, Apcs, S100a16, Ddc, Rfc1, Chchd3, Park7, Pacc1, Fuca1, Ntmt1, Sdhb, Rbp1, Mvk, Clta, Stard10, Naxd, Cops2, Akap8l, Psmd4, St3gal6, Psmc2, Rps3a, Psenen, Psma4, Cyp1a2,
Cops6, Hmgn1, Tmem11, Ndufa5, Mpst, Etfb, Grpel1, Tbca, Acadvl, Cnppd1, Fads2, Babam2, Glyatl2, Apoa1, Rpl29, Gsta3, Rpl32, Mrps23, Mgmt, Uqcrh, Ppdpf, Hp, Cox7b, Fbxw5, Ldhal1,
Pc, Pdcd6ip, Xylb, Mif, Thap3, Ehhadh, Prodh2, Trap1, Irak1, Nedd8, Eef2, Cpn1, LOC679725, Pi4k2a, Dnajc3, Psmb7, Ndufb8, Timm8a1, C9, Acss2, Tagln2, Rpl23, Nipsnap3a, Slc29a1, Haao,
Son, Pgcka1, Rps19, Hrg, Ndufv2, Sult1a1, Rbbp7, Serpina10, Serpina3c, Psmb4, Gck, Azgp1, Rpl12, Selenoh, Hhex, Zfand6, Ebpl, LOC366772, Echdc2, Trak1, Flna, Rnd2, Nme2, Sdf4, Trappc5,
Mtarc2, Pfdn5, Tarbp2, C1qa, C5h1orf50, Gsta2, Slco2b1, Spp2, Uqcrc2, Lcn2, Prdx4, Lhpp, Emc3, Rpl39, Itpa, Yipf1, Ndfip1, HSD3B, Tmem150a, Gcgr, Washc3, Cops4, Klkb1, Gstt3, Tff3,
Ppp2cb, Ttc13, Rps11, Ftcd, Apoc1, Tollip, Mvd, Pitpnb, Atp5f1d, Cope, Mrps35, Cyp2c6, Pemt, Idi1, Tmem176a, Nipsnap1, Khk, Rps5, Pfdn1, Abhd2, Wbp1l, Enc1, Pxmp2, Lurap1l, Mgst1,
A2m, Timm10, Sar1b, Popdc2, Lipc, F10, Rrbp1, Eif5, Tfrc, Emc10, Retreg1, Lman1, Enpp3, Ctsf, Ran, Mpnd, Tmem97, Nupr1, Ethe1, Comtd1, C3, Upb1, Pts, Ikzf5, Pbld1,
Urod, Hsd17b10, Pop5, Cox7a2l, Dnajc15, Scp2, Apoa2, Grhpr, C2, Cfap20, Churc1, Atp5mf, Rps10, Dusp11, Rnaset2, Lamtor2, Mbl1, Glrx3

Down-regulated or lower (282):
Abcc6, Abhd14b, Acaa2, Acadm, Acly, Acox1, Adh1c, Adhfe1, Adi1, Adra2b, Adtrp, Ahcy, Ak3, Akr1c14, Alb, Aldh3a2, Amacr, Amfr, Ang, Arf4, Arg1, Asic3, Asxl1, Tat, Atp5mc1,
Atp5mc2, Atp5pb, Atp5po, Atp6v0b, Avpr1a, Baat, Banf1, Bzw1, C1qbp, C4bpb, Ca3, Calm2, Capn15, Ccdc47, Cd302, Cdc42, Cdh1, Cdo1, Cela1, Cept1, Ces1c, Ces1e, Cfi, Ciapin1, Cib2,
Cisd1, Cldn3, Clp1, Cltc, Cmpk1, Copa, Cops9, Copz1, Cox5a, Cpb2, Csde1, Ctsc, Cyb5a, Cycs, Cyp2c11, Cyp2c22, Cyp2e1, Cyp2f4, Cyp4f6, Cyp51, Cyp7a1, Dapk1, Dcaf4, Ddx1, Depp1,
Dgat2, Dhtkd1, Dmgdh, Dusp2, Echs1, Eci3, Eef1b2, Eif4g2, Enpp2, Fabp7, Fads1, Fahd1, Fasn, Fbp1, Fbxo9, Fh, Fmo1, Fmo5, G0s2, G6pc1, Gamt, Gc, Gckr, Gclc, Gjb1,
Gnb1, Gstm1, Gucy1b2, Hao2, Herpud1, Hibadh, Hmga2, Hmgcs1, Hsbp1, Hsd17b2, Hsd17b6, Hsd3b7, Hspa5, Hspb8, Ibsp, Icam1, Id2, Id3, Inhbe, Insig2, Isca2, Itih3, Kat2b, Katnbl1, Kcna2,
Kdelr1, Pnp, Kynu, Lage3, Lamp2, Lamtor1, Lcat, Ldha, Lgals8, LOC100910973, Mag, Manf, Maob, Marchf6, Mgat3, Mmp2, Mpc1, Mrps24, Mrps5, Mtch2, Myh9, Napa, Ndufb11, Nedd4, Nfe2l2,
Ninj1, Nit1, Nlgn2, Nme1, Npm1, Nptxr, Nr0b2, Nr1h4, Nrep, Osgin1, Otc, P4hb, Pabir1, Pah, Papss1, Papss2, Pck1, Pcmtd2, Pdia3, Pdia4, Pecr, Peli1, Perp, Pgam1, Pgap6,
Pgk1, Pgrmc1, Phb2, Pigr, Pklr, Plg, Plk2, Pnrc1, Pon1, Pon2, Ppa1, Ppif, Ppp1r3c, Ppp2ca, Ppp2r1b, Ppp4r3a, Prdx1, Prkd3, Prph, Psma1, Psma5, Psmb3, Psme1, Psmg1, Pttg1ip,
Rab5if, Rad23b, Rarres2, Rcbtb2, Rcl1, Retsat, RGD1561181, RGD1565889, Rheb, Rhot1, Rida, Rmnd5a, Rnase4, Rnf10, Rnf5, Rpl10, Rpl6, Rrp7a, RT1-Da, Scn4a, Sec11a, Sec22b, Selenop, Sephs2, Serp1,
Serpina3m, Serpind1, Serping1, Sert1, Shmt2, Sigmar1, Slc10a1, Slc19a2, Slc25a25, Slc25a3, Slc2a2, Slc37a4, Smad5, Smim14, Snx3, Sod1, Spcs3, Sptbn1, Srm, Srsf5, Stac3, Stat2, Stmp1, Suclg1, SULT1C1,
Sult1e1, Sult2a1, Sumo3, Tacr1, Tent2, Timm23, Tm4sf4, Tmbim6, Tmed2, Tmed7, Tmed9, Tmem205, Tmem256, Tnf, Tprg1l, Tpt1, Tram1, Tsc22d1, Tsku, Ttn, Tuba1b, Tubb4b, Txn1, Ube2f, Ugt2b15,
Urah, Uso1, Usp2, Vps25, Vps51, Wbp2, Zfp36l1
